Organism: Homo sapiens
Source: Harmonizome dataset LINCS L1000 CMAP Signatures of Differentially Expressed Genes for Small Molecules
Set type: small molecule perturbation
Association: gene-small molecule associations by differential expression of gene following small molecule perturbation
Measurement: gene expression by L1000 assay

Increased expression (60):
PCSK1 KRT14 UAP1 SSR1 SERPINE1 HNRNPA0 PIEZO1 DUSP1 LAPTM4B CHGB ABHD2 CCND2 UBE2S AURKA AMFR DLC1 OXSR1 RUBCNL EIF5A MAGEA4 PLK1 SNAP25 POSTN ECPAS MFSD12
LIMS1 CSRP1 NEFL FNBP1 HSPA8 GLIPR1 SLC7A5 MAPKAPK2 1060P11.3 FERMT2 RREB1 CHIC2 ITGA5 DNAJC6 KIF14 NUTF2 NTS GAL SPOCK1 MAGEA3 SLC7A1 RFTN1 LARP1 KIF20A PLOD2
WNT5B CRIM1 MT1M TGFB1 CXCL2 DMD BCAT1 NNMT CXCR4 TCF3

Decreased expression (87):
H4C3, AKR1C2, SMPDL3A, FLRT3, MXRA5, CFI, SCPEP1, KCNJ2, CCNE2, ALOX5, ANXA9, RNASE4, ADD3, TOP2A, PIK3C2B, ZFPM2, TWF2, VCAN, TSPAN1, SPON2, FXYD3, CDK1, NID2, HNRNPD, PCNA,
CRIP1, AKR1C1, WNT5A, TOMM70, PAN2, AHR, GAS7, HBB, PSMB9, AKR7A2, KRT19, APLP2, FBLN1, MUC4, RAD9A, S100A10, DTL, DUSP6, LRRC17, SELENBP1, UBE2A, MX2, ALDH6A1, AKR1C3, HNMT,
MLPH, PLAAT4, GATM, DEFB1, UCP2, VCAM1, TMEM45A, RFC5, UBE2C, ACP3, LGALS3BP, CD44, FIS1, TMEM176B, HMGA2, RGS2, BHLHE41, HGF, PSMB8, HSPA6, SLC2A10, CD200, SPDEF, BCL6, LOC100505650,
DPP4, KRT13, OLFML2A, COL3A1, GSTT1, TNFRSF21, TNFSF10, IDH1, MYRF, ETV1, IFIT1, PRKCD

Set: BRD-K55187425_ON-01910_PC3_24_h_3.33_um
